# BRD-K95823739

Organism: Homo sapiens
Source: Harmonizome dataset LINCS L1000 CMAP Chemical Perturbation Consensus Signatures
Set type: small molecule perturbation
Association: gene-small molecule associations by differential expression of gene following small molecule perturbation
Measurement: gene expression by L1000 assay

Increased expression (5):
CASP10, NOTCH1, GPR45, NKX2-1, ECHDC2

Decreased expression (6):
- GAPDH (glyceraldehyde-3-phosphate dehydrogenase)
- PSME1 (proteasome activator subunit 1)
- SNAP25 (synaptosome associated protein 25)
- PGAM1 (phosphoglycerate mutase 1)
- GRB7 (growth factor receptor bound protein 7)
- CHN1 (chimerin 1)
